# CRCGN012_HEPG2_24H:J20

Organism: Homo sapiens
Source: Harmonizome dataset Carcinogenome Chemical Perturbation Carcinogenicity Signatures
Set type: small molecule perturbation
Association: gene-small molecule perturbation associations by differential expression of gene following small molecule perturbation
Measurement: gene expression by L1000 assay

ethyl 2-{(3z)-6-(ethylamino)-3-[(z)-ethylimino]-2,7-dimethyl-3h-xanthen-9-yl}benzoate hydrochloride 10.23 um perturbation at 24 h in HEPG2 (Carcinogenome)

Increased expression (690):
CDPF1, TXNRD1, INPP1, TIMP2, ANO1, ABHD4, FOSL1, POLD4, MICALL1, UBQLN2, MVP, SQSTM1, IGFBP3, PNKP, LRP10, E2F2, ZFP36, GFPT1, RELB, MTHFD2, KLHL21, DDIT4, STX1A, ARHGEF2, VAT1,
CAB39, DNAJB2, EIF4EBP1, CLPX, KIFBP, CCDC92, FHL2, SQOR, AARS1, IER3, GTF2E2, CASC3, NPC1, ASCC3, H2BC21, SRC, LCN2, CHIC2, PTPN12, IGF2BP2, UGDH, IL4R, PPP2R5E, PDGFA, TERF2IP,
NR1H2, MYC, UFM1, RAP1GAP, TP53BP2, RALB, LSR, ZYX, ATF6, RAB11FIP2, MBNL2, MAP7D1, ABL1, TMEM50A, FOXO4, PLK3, CDK7, ITGB5, PPP1R13B, CCNA1, PRAF2, TIPARP, JOSD1, SARS1, ADO,
DUSP3, SLC25A13, CNPY3, EXOC5, FBXO7, VAC14, FOXJ3, PPARG, HECTD3, CDC42EP1, SOCS2, PPP2R3C, NANOS3, LTBR, PRR15L, ITGA2, MMAB, TEX10, MGLL, MAP1LC3B, LPAR2, INPP4B, SPSB1, CYTH2, CDKN1B,
SMURF1, ZFP69B, NPDC1, VPS26A, GOLT1B, FABP2, MAPK13, OSGIN2, TAS2R10, GRB10, TOMM34, PSPC1, CLIP4, DNASE2B, IL37, STON1-GTF2A1L, SH3GLB1, EGR1, SNX16, TMEM156, TIMM9, DSG2, CSNK1E, FAM50A, PCNX1,
PYGB, CASK, C2CD2, STK10, EPS8, PRKCH, ATG2B, CYP4F11, RRAGC, TNIP1, STRN4, CRISP2, TRIM13, ZMIZ1, TICAM1, ANKRD10, CEBPB, RFNG, PPARD, GPC1, CSGALNACT2, F2RL1, UBXN7, KIF13B, MYO1D,
GAN, TIGD6, MAGIX, SLC25A31, RB1CC1, RASAL2, GIPC1, ITGA5, SNW1, NUP58, KDM5A, MAP1S, CFAP73, EIF3D, OCLN, UGT2B4, GADD45A, MYH9, DMTF1, TMEM144, MAFG, DYNC1LI2, PHC2, MAP7, SOX30,
GNGT1, CAMTA2, RAB3GAP1, KIAA0408, YIPF3, SNX7, SUN2, DPP4, DYNLT1, KPNA4, MOSPD1, HOMER2, MAFF, SMR3A, SAYSD1, PXDC1, BCAR3, TGFBR2, LAD1, GABRR1, B3GNT3, BRDT, IST1, WBP4, CSRNP2,
PINK1, CTSL, SERINC1, BTC, CYSLTR1, TRIB1, CLOCK, UPP1, GFOD1, RAP1A, HCFC2, ZNF225, ADAM2, PPP2R5A, HDLBP, FBXO28, GID4, ZMYM2, MACO1, GDI1, ZBTB6, ATOSB, TENT4A, INTS6, PAQR5,
GNAI1, SPTLC2, LARP6, PSMD2, MTMR6, ZNF516, MBTD1, FRK, MFSD6, IPO13, MBTPS1, UBE2Q1, RNF115, ANKS1B, PTK2, TXNL4B, AFDN, TGFB1I1, MAP4K3, CLDN4, LOC128125814, RPE65, PEDS1, LIN37, NABP1,
SYNJ2BP, PLOD3, LRRC8E, PRKAA1, IRAK1, MAP3K2, ACTR10, CCDC144A, GALR1, ZXDB, NUDT9, LCOR, ADGB, ZNF189, LAMB4, TBC1D15, ZBTB33, SPATA7, SPO11, PRICKLE3, H2BC12, PPEF2, EIF2B2, PLA2G4C, ANKRD7,
SLC49A3, MTCH1, DLGAP4, GABRP, CCDC198, GLRA3, CYTH1, TBC1D22B, TSC22D3, KNL1, ATP6V1E1, PTPRK, SLC35F6, YARS1, THSD7A, DGKE, DYRK3, CLDN8, NOL3, IFNA5, GABARAPL1, PURG, TRAK2, PDE6C, TIMP1,
LOC100996750, FAM135A, PPIE, USH2A, EGFR, MPV17L-BMERB1, WDR13, PSEN1, AGBL3, GPR85, STX12, IDH3G, SLC12A6, KIF24, CDH9, ZNF674, RNF220, ETFB, ST18, SEMG2, IGF2R, DMRT1, ULK1, HYOU1, HSD3B1,
F2R, ZNF227, SMAD3, KCNK1, SNX6, TNFSF15, TSBP1, MTERF3, IRX4, SNX13, PLA2G4A, SENP6, UBR4, RAB27B, KRTAP1-3, INHBB, CDA, LDHAL6B, SNX27, UBA1, SLC43A1, MAPKAPK2, ACOXL, TUT7, RGS2,
GCM2, BYSL, THAP9, ITGA6, SUPT3H, ZBTB35, TRPV6, IL2, MTFR1, RIPPLY2-CYB5R4, DAZL, OS9, SMTN, RAI14, MYH4, MAGEB3, MAP1B, ELL2, FAM168B, DIRAS2, ARFGAP3, GOLT1A, AGTPBP1, FEZF2, MECP2,
MARK4, KRT81, ARL8B, TMEM184B, TBC1D1, ACVR1, MCF2L2, KCNV2, CLEC5A, CPLX2, SERPINE1, KLF7, DUSP6, CORO1A, PIK3C2G, DOCK5, ZNF780B, PPARGC1B, OCRL, CYCS, TDP2, PTPN3, ALDH1A3, ZKSCAN2, STX3,
ZNF234, TUG1, POGK, RGCC, MLNR, IQCC, NAA35, R3HCC1L, ADGRD2, NFKB1, GNL2, SLC17A5, ZNF574, GLRX, ARHGAP12, TRIM33, SPICE1, CCL27, CST1, SYNJ2, SIRT2, EPN2, ZNF157, RNF103, PDE6H,
PBOV1, PQBP1, BMAL2, LPGAT1, NCOA3, KLRC4, KLHL36, SPATA1, IL11, CDK17, ARAP2, SPX, ORMDL2, SYNGR3, PICALM, OLAH, INHBE, CA6, RFPL1, CHRNB4, IGFBP1, JHY, GABRB3, PHLDA2, PRM2,
YAF2, TRIM49B, SLC35D2, ZNF292, CYP2C8, RBMXL2, FGD6, ALAS1, AKR1C4, NIT1, YPEL5, INSM1, ZNF557, RTN4, NT5E, KRTAP9-9, DRD1, TFE3, FLNB, ZNF80, ERO1B, CSRP1, KDM3A, KMT5A, NT5C2,
DYNC1I2, STAM2, APOLD1, AKIRIN1, HMGA1, ITGA1, CAP1, AKAP4, MRC1, FURIN, EXOC6B, TNIP2, SMR3B, ELOVL4, YIF1B, USP53, DVL1, HSD17B14, TMC7, HPSE, SDCBP, LIG4, FBXO24, CFAP68, VSIG2,
DENND4C, MTHFD2L, POM121, ARID4B, HSD11B1, ALOXE3, GNPDA1, APOF, GTPBP10, CDCP1, CNTNAP3B, FRMD4B, DGKA, KCTD9, PCK2, ATP11B, CFAP43, TSTD2, ZNF780A, ZMYM5, ZNF81, APPBP2, SLC4A7, PIWIL1, ABCG1,
MAGEB4, ACTN4, CLEC2D, PORCN, SSX1, BRWD1, VPS50, PRKCD, RBM10, MED8, LOC124900275, PNRC1, AKT3, TBC1D8, ITPKC, GRK4, PLEC, PCDHGA11, BTAF1, IMPG2, IL4, CTNNAL1, PLGLB2, H2BC17, ZNF79,
APOD, ELL, NPHP1, TMOD2, PON3, DRD3, CAPNS1, BCL7B, DUSP8, KCNK7, CD44, ADGRE2, SMAD4, FAM13C, ERC1, AFF4, PMM2, RGL2, MTRF1L, RAB9A, WDR33, CYP4F3, UNC93A, MKLN1, SPAG9,
SAP30BP, FAM193A, VEZT, MNT, MSH4, SPATA17, KDM5C, DNAH17, TEAD3, LGALS4, APPL2, PLA2G7, VWA1, TM4SF5, KIAA0513, NSUN7, KLHL2, NR0B1, GABPB1, PPP1R2, RIPK1, DDX10, CYLC2, GRB14, ETV6,
SEC22A, HABP4, ZNF410, KRT23, RAB5A, PPM1A, AKAP13, PRPF3, ZNF613, RAP1GAP2, ACTR1A, PIWIL2, TUBGCP3, TRPC5, GPR135, NUCB2, ATP6V1D, PAFAH2, DYNC1H1, KDM6B, SPATA31C1, P2RY10, FEV, KDM7A, PAPOLB,
CTPS1, CYP19A1, ITPRID2, HNF4G, HABP2, CRTC3, DCTN1, VPS54, SPACA9, MORC1, CRYBA1, HKDC1, PRSS3, HSD3B2, USP27X, EPN3, TAF7L, ARL15, KPNA1, CCNJ, HERC4, TOX4, PF4V1, GMEB1, WDR1,
ZNG1A, GPKOW, MMRN1, EXOC1, CEACAM1, RNF32, INHBA, PTBP2, NDUFAF5, ATXN3, SCFD1, PCYT1A, PRND, CDC42BPB, RNF6, GPR39, PTPN21, HMGCL, CTAGE8, ST8SIA3, PPP2R2D, MTMR7, TEX12, PIK3IP1, NAPSA,
ZNF214, ASCC1, MEF2D, ADAM8, RAB3B, PHKA1, GARS1, ERC2, SLC35F2, FMO5, IFRD1, CSGALNACT1, ATF3, MTF2, PCDHA9

Decreased expression (401):
B4GAT1, LSM6, ALDOC, MYBL2, PARP1, CD320, TCTN1, PSRC1, STMN1, FGFR4, CCNB2, PGM1, PGAM4, TMEM109, COG7, HMGA2, PIK3R4, CDC20, PCCB, PLEKHJ1, MELK, FDFT1, CCNA2, RPIA, HMGCR,
BLCAP, CDK1, DERA, G3BP1, PAFAH1B3, CCNB1, AURKB, PROS1, HAT1, ECH1, NUP85, POLR1A, MYCBP, TARBP1, POLE2, PLK1, LDHD, SNRNP25, STUB1, POP5, TMEM97, HADH, MRPL12, ICAM3, SOAT2,
SUV39H1, CNDP2, TOP2A, IARS2, GTF2A2, LSM5, MLEC, BIRC5, HSPB1, HMGCS1, EPB41L2, TFDP1, RPA3, LBR, DECR1, NIPSNAP1, TRAP1, ADI1, MSH2, AKAP8, FBXL12, ISOC1, NT5DC2, MRPL19, HMG20B,
SCAND1, UBE2C, TK1, DUT, AKR7A2, LRIG1, ITGAE, ASF1B, NLRP2B, GAA, PCNA, MRPS2, MRPL11, MAD2L1, TMEM14A, DSCC1, TRIP13, OIP5, DLGAP5, SCARB1, SLC2A6, MCM10, MYL9, PCBD1, PSMG1,
THAP11, UNG, NFKBIA, COA4, PRCP, GINS2, CRTAP, TSEN2, CBR1, DFFB, RFC5, RPS4Y1, CDC45, FEN1, PXMP2, HEATR1, ALDH7A1, BST2, LSM3, TEDC2, TSPAN6, CDK4, ABHD14A, FANCG, ZW10,
MYH10, SLC25A1, POLR3K, KIF11, TBC1D10C, PTTG1, ERBB2, CCNE1, S100A4, PSME1, NNT, CKS1B, MIS18A, SLC25A10, POLA1, SDHB, CENPS-CORT, SNRPD3, SCCPDH, BANF1, DCTPP1, CHMP6, TRMT5, GCSH, C2CD5,
ISOC2, HACD3, NUP107, LMNB1, KIF18B, VRK1, PGRMC1, HSPA14, SLC27A5, SNRPF, GCDH, CENPX, SH3D19, TOR3A, NDUFB3, MRPS22, CIRBP, DTYMK, HSPE1, CDCA8, SEPHS1, MRPL16, NUP37, KIF15, SLC5A6,
NDUFS3, EXTL2, SORD, KIF4A, DPH2, ARFIP2, AURKA, FANCI, POLR2I, PKNOX2, TIMM10, PRR5, STIL, MYL6B, ENY2, POLR2G, RUVBL1, DAG1, NCAPD3, SPPL2A, PARN, CDC25A, SPDL1, HSD17B10, KIFC1,
PPIC, HMMR, NDUFA7, AUNIP, SAMM50, PFAS, TFB2M, NME4, ABCB6, SS18L2, PYCR3, MCM5, MRPS7, GID8, RPL26L1, CD83, DEK, CSTPP1, RFC4, TSPAN3, VIPR1, AMDHD2, ELAVL1, TMX1, DEXI,
CEBPA, SARS2, GINS1, PIP4K2B, ANAPC15, NCAPH, SDHD, FZD7, SERPINF1, MRPL35, PYCARD, ATP5MF, PDIA6, CDK2, HMOX1, LAGE3, GYS1, LYRM9, SKIC8, TARBP2, PARG, DENND2D, SDF2L1, RBM15B, MSH6,
NIF3L1, NUP93, WASF3, XPO1, PCNT, PPIH, DHFR, ITGB3BP, FZD4, NOLC1, NDUFB6, POLA2, IGFLR1, ALG6, NENF, POLR2H, NCAPG2, HTD2, APEH, LAP3, POLK, UCKL1, ZWINT, HMGN2, KANSL1,
PSMA4, MX2, CPNE3, ICMT, THEM6, HDAC2, ZNF586, DPM1, CHAD, ERCC6L, PCOLCE, FKBP3, EMC9, IDI1, HNRNPA2B1, DNAJA3, UQCR10, CHAF1A, LYRM1, GAMT, SMARCD2, TLCD3A, LSM7, COX5B, UQCR11,
SFXN1, TIMM22, MAT2B, ZDHHC24, QTRT1, RNASE7, LSM2, GLOD4, HIRA, WDR18, MRPL48, NUDT1, UBL5, MSMO1, ALDH4A1, COA3, RPL29, PAGR1, GFUS, NME3, PDF, THOP1, RACGAP1, KBTBD4, RFC2,
VAV3, FUS, ORC6, SIVA1, ZNF544, HOOK2, CETN2, GEMIN6, IFIT1, LZTFL1, HNRNPM, MDH1, GNAI2, LOC112694756, NHP2, CBX3, RNPS1, NDUFS7, METTL9, HEBP1, PDSS1, TEAD1, SNRPA, BNC2, EFEMP2,
EXOSC9, MRPL39, PIMREG, CETN3, SCUBE2, NME5, MLST8, ZNF239, CYB561D2, SLC2A4RG, NEK4, FIBP, NMRK2, NDC1, NDUFB5, PARPBP, HMGB2, TMCO1, HSD17B8, MCM3, OCEL1, MDC1, MYO15A, TSNAX, TIMELESS,
UNC119, HMBS, GINS3, MYL3, MAP4K1, POLD1, LOC124907782, RAB1B, SRSF2, TMEM100, STIMATE, BCL7C, ASH2L, DHCR7, VKORC1, TPM3, LSM4, URB2, PDHB, SRSF3, TMEM9B, TTC38, C1QBP, MRPS16, DNAJA1,
HIBCH
